Acenaphthoquinone
Homo sapiens, Enrichr library Proteomics Drug Atlas 2023

Set type: proteins whose abundance changes after treatment with a compound
Resource: https://www.nature.com/articles/s41587-022-01539-0

Up-regulated or higher (142):
- ABLIM3 (actin binding LIM protein family member 3)
- ACBD6 (acyl-CoA binding domain containing 6)
- ACSL6 (acyl-CoA synthetase long chain family member 6)
- ADAMTS7 (ADAM metallopeptidase with thrombospondin type 1 motif 7)
- AEN (apoptosis enhancing nuclease)
- AGO2 (argonaute RISC catalytic component 2)
- ALAS1 (5'-aminolevulinate synthase 1)
- ALDH1A1 (aldehyde dehydrogenase 1 family member A1)
- ALDH1A3 (aldehyde dehydrogenase 1 family member A3)
- ALG12 (ALG12 alpha-1,6-mannosyltransferase)
- ANKRD39 (ankyrin repeat domain 39)
- AP1S2 (adaptor related protein complex 1 subunit sigma 2)
- APOB (apolipoprotein B)
- ASB8 (ankyrin repeat and SOCS box containing 8)
- ATG12 (autophagy related 12)
- ATXN1 (ataxin 1)
- AUNIP (aurora kinase A and ninein interacting protein)
- AZGP1 (alpha-2-glycoprotein 1, zinc-binding)
- BAK1 (BCL2 antagonist/killer 1)
- BLOC1S5 (biogenesis of lysosomal organelles complex 1 subunit 5)
- BLOC1S6 (biogenesis of lysosomal organelles complex 1 subunit 6)
- CAMK1 (calcium/calmodulin dependent protein kinase I)
- CBY1 (chibby 1, beta catenin antagonist)
- CD320 (CD320 molecule)
- CDKN1A (cyclin dependent kinase inhibitor 1A)
- COBL (cordon-bleu WH2 repeat protein)
- CRYBG2 (crystallin beta-gamma domain containing 2)
- CYBC1 (cytochrome b-245 chaperone 1)
- CYCS (cytochrome c, somatic)
- CYP4F22 (cytochrome P450 family 4 subfamily F member 22)
- DGKE (diacylglycerol kinase epsilon)
- DIABLO (diablo IAP-binding mitochondrial protein)
- DIPK1A (divergent protein kinase domain 1A)
- DRC4 (dynein regulatory complex subunit 4)
- DXO (decapping exoribonuclease)
- EEF1AKMT1 (EEF1A lysine methyltransferase 1)
- EIF4EBP2 (eukaryotic translation initiation factor 4E binding protein 2)
- ELOVL1 (ELOVL fatty acid elongase 1)
- EMC8 (ER membrane protein complex subunit 8)
- EMP3 (epithelial membrane protein 3 (MAM blood group))
- EPB41L1 (erythrocyte membrane protein band 4.1 like 1)
- EREG (epiregulin)
- ETS1 (ETS proto-oncogene 1, transcription factor)
- FAM110A (family with sequence similarity 110 member A)
- FAM117A (family with sequence similarity 117 member A)
- FIS1 (fission, mitochondrial 1)
- FOSL1 (FOS like 1, AP-1 transcription factor subunit)
- FRMPD1 (FERM and PDZ domain containing 1)
- FTL (ferritin light chain)
- GALNT5 (polypeptide N-acetylgalactosaminyltransferase 5)
- GALNT6 (polypeptide N-acetylgalactosaminyltransferase 6)
- GDA (guanine deaminase)
- GDF15 (growth differentiation factor 15)
- GLCCI1 (glucocorticoid induced 1)
- GPAT3 (glycerol-3-phosphate acyltransferase 3)
- GPATCH11 (G-patch domain containing 11)
- HAS3 (hyaluronan synthase 3)
- HBA1 (hemoglobin subunit alpha 1)
- HECW2 (HECT, C2 and WW domain containing E3 ubiquitin protein ligase 2)
- HFM1 (helicase for meiosis 1)
- ISYNA1 (inositol-3-phosphate synthase 1)
- ITPKB (inositol-trisphosphate 3-kinase B)
- JRK (Jrk helix-turn-helix protein)
- KCTD12 (potassium channel tetramerization domain containing 12)
- KCTD21 (potassium channel tetramerization domain containing 21)
- KIAA0232 (KIAA0232)
- LIMA1 (LIM domain and actin binding 1)
- LIX1L (limb and CNS expressed 1 like)
- LOXL2 (lysyl oxidase like 2)
- LRRC7 (leucine rich repeat containing 7)
- LRRFIP1 (LRR binding FLII interacting protein 1)
- LTBP3 (latent transforming growth factor beta binding protein 3)
- LTBR (lymphotoxin beta receptor)
- LYST (lysosomal trafficking regulator)
- MARK2 (microtubule affinity regulating kinase 2)
- MMACHC (metabolism of cobalamin associated C)
- MNT (MAX network transcriptional repressor)
- MOSPD2 (motile sperm domain containing 2)
- MSRB2 (methionine sulfoxide reductase B2)
- MT1E (metallothionein 1E)
- MT2A (metallothionein 2A)
- NDEL1 (nudE neurodevelopment protein 1 like 1)
- NMI (N-myc and STAT interactor)
- NQO1 (NAD(P)H quinone dehydrogenase 1)
- NR3C1 (nuclear receptor subfamily 3 group C member 1)
- NRXN3 (neurexin 3)
- NXT2 (nuclear transport factor 2 like export factor 2)
- OGFOD2 (2-oxoglutarate and iron dependent oxygenase domain containing 2)
- OTUB2 (OTU deubiquitinase, ubiquitin aldehyde binding 2)
- PDGFC (platelet derived growth factor C)
- PIK3C2B (phosphatidylinositol-4-phosphate 3-kinase catalytic subunit type 2 beta)
- PKHD1 (PKHD1 ciliary IPT domain containing fibrocystin/polyductin)
- PKHD1L1 (PKHD1 like 1)
- PLA2G12A (phospholipase A2 group XIIA)
- PPP1R13B (protein phosphatase 1 regulatory subunit 13B)
- PRAG1 (PEAK1 related, kinase-activating pseudokinase 1)
- PRKD2 (protein kinase D2)
- PRKX (protein kinase cAMP-dependent X-linked catalytic subunit)
- PRPF38A (pre-mRNA processing factor 38A)
- RAB11FIP4 (RAB11 family interacting protein 4)
- RAB40C (RAB40C, member RAS oncogene family)
- RAD23A (RAD23 nucleotide excision repair protein A)
- RASAL1 (RAS protein activator like 1)
- RBMS2 (RNA binding motif single stranded interacting protein 2)
- RFFL (ring finger and FYVE like domain containing E3 ubiquitin protein ligase)
- RNASET2 (ribonuclease T2)
- RNF181 (ring finger protein 181)
- ROBO3 (roundabout guidance receptor 3)
- RPUSD1 (RNA pseudouridine synthase domain containing 1)
- SAMD12 (sterile alpha motif domain containing 12)
- SELENOW (selenoprotein W)
- SEMA7A (semaphorin 7A (JohnMiltonHagen blood group))
- SESN1 (sestrin 1)
- SLC16A6 (solute carrier family 16 member 6)
- SMAD3 (SMAD family member 3)
- SNCA (synuclein alpha)
- SNRPF (small nuclear ribonucleoprotein polypeptide F)
- ST6GALNAC4 (ST6 N-acetylgalactosaminide alpha-2,6-sialyltransferase 4)
- STAB1 (stabilin 1)
- STC2 (stanniocalcin 2)
- SYNPO (synaptopodin)
- TCP11L1 (t-complex 11 like 1)
- TENM2 (teneurin transmembrane protein 2)
- TFAP2A (transcription factor AP-2 alpha)
- TFPI (tissue factor pathway inhibitor)
- TMEM200A (transmembrane protein 200A)
- TMEM40 (transmembrane protein 40)
- TMEM87B (transmembrane protein 87B)
- TMEM94 (transmembrane protein 94)
- TNFSF9 (TNF superfamily member 9)
- TNK2 (tyrosine kinase non receptor 2)
- TP53 (tumor protein p53)
- TP53I3 (tumor protein p53 inducible protein 3)
- TSPYL2 (TSPY like 2)
- TXNDC16 (thioredoxin domain containing 16)
- VASN (vasorin)
- ZBED2 (zinc finger BED-type containing 2)
- ZNF169 (zinc finger protein 169)
- ZNF174 (zinc finger protein 174)
- ZNF276 (zinc finger protein 276)
- ZNF652 (zinc finger protein 652)
- ZNRF2 (zinc and ring finger 2)

Down-regulated or lower (145):
ADAM19, ADAM21, AHR, ALDOA, ANGEL1, ANKRD26, AREL1, ARL4A, ARL4C, ARMCX5, ARNT2, ARSK, BBS9, BMP4, CADM4, CAMK1D, CCPG1, CD82, CDON, CDPF1, CEP70, CEP85L, CHST12, CIAO2A, CILP2,
CKS1B, CLN3, CNTNAP3, CROCC2, CTDSP1, CTSB, CUL7, CYB5D2, CYP51A1, DHRSX, DIPK1B, DPYD, ENKD1, ENO1, F10, FBXL20, FGFR1OP2, FKBP1A, GALNT11, GALNT13, GFOD1, GKAP1, GRB7, GRTP1, HECA,
HTD2, HTT, ICOSLG, ID1, IFI30, IFT57, IFT70A, IMMT, INSR, ITGB8, ITM2C, KCNN4, KLC1, KLF10, KMT2B, KMT2E, LEPROTL1, MAGEA6, MANEA, MANEAL, MATR3, MEF2A, METTL9, MFSD8, MGA,
MGAT1, MGST3, MIGA2, MOCS1, MSLN, NAGS, NHSL1, NOMO1, NR1H2, NT5DC3, OBSL1, ODF2L, ORMDL1, PBXIP1, PHLPP1, PIP4P2, PLA2G6, PLEKHA3, PPHLN1, PPTC7, PRAME, PROSER1, PTBP1, RAD9A, RBM23,
RBM4B, RETREG2, RFXAP, RGPD2, RHBDD1, RIN3, RTN4IP1, SCD, SCNM1, SDR16C5, SELENOI, SEMA6B, SLC25A17, SLC39A8, SLC45A4, SMARCD3, SNTA1, SOX13, SOX4, SP140L, SRI, STOML1, SUPT3H, SURF2, TAPT1,
TCEAL8, TCF7, TIMM10B, TIMM23B, TRIM8, TSLIG1, TTC17, TTC39A, UNC13D, USP34, VPS54, VWA1, XBP1, YPEL5, YY1AP1, ZNF165, ZNF28, ZNF436, ZNF627, ZNF669
